Organism: Homo sapiens
Source: Enrichr library LINCS L1000 Chem Pert Consensus Sigs
Set type: genes differentially expressed after treatment with a drug or compound
Resource: https://maayanlab.cloud/sigcom-lincs/#/Download

Up-regulated or higher (244):
SLC38A6, FADS2, PLCB4, AKR1C2, KIF14, SLC16A6, RETREG2, CAVIN2, NSDHL, IGFBP5, PEBP1, ANTXR1, LYPLA1, NBEA, SHB, TIA1, COL4A5, EPHA3, YWHAZ, GPI, PSMD11, AKR1C3, SQLE, XPO7, PSAP,
CHKA, HSPA8, ALDOA, GSN, GRN, CHGB, EPHX1, FN1, CLEC10A, GPX2, ATP6V1B2, AK4, GLUL, FCER1A, PGD, CEACAM6, SPIN1, SLC5A6, PRNP, BEX1, DHRS2, GRINA, PCDH9, FKBP5, S100A8,
SPOCK1, INA, UPF3A, PREPL, SPTBN1, TAF9B, CES1, KAT6B, PIR, CAMK2N1, MXI1, HMOX1, SGCE, E2F2, NTRK2, SLC16A1, SERPINA1, ATP6AP1, TRIM16, ALDH3A2, MFGE8, STOM, COL4A6, DNAJA1, NBPF10,
ITGB3, HLA-DQA1, ME2, ZNF532, LAMP1, PTPRN2, RAP2A, COMP, CRIP2, DAPK1, RAD23B, PLPP2, TBX3, TATDN2, CTSA, ATP6V1C1, KIDINS220, HPD, WSB1, HEXA, IDS, SCD, TMEM259, HK2, PGAM1,
ST18, RDX, ACSL3, WNT5A, ACAT2, DCLRE1C, USP34, CFB, ANKRD10, NRCAM, KCNN4, NAAA, NEBL, CADM1, EIF4G1, PKM, ECM1, NQO1, PRKX, APLP2, MAP1B, SPINT2, ADD3, EDNRA, ASAH1,
SNAPC3, NAGK, CCNG2, INSM1, TRAM1, GOLT1B, DNAJB1, G6PD, S100P, CRIP1, ITSN1, DAZAP2, ABCB6, CEACAM5, MAP7, SQSTM1, MTA1, GANAB, HNRNPU, DEFA4, EFHD1, PLAU, COL4A2, GCLC, BCAP31,
GHITM, SCARB2, TSPAN4, AKR1C1, TPD52, CRLF1, CTSS, HSPA6, EIF4G2, CCDC88A, EIF5A, SAT1, WFDC1, TKT, CASP2, IDH1, FASN, RHOBTB1, CEACAM1, PCOLCE2, SHC1, SLC14A1, UCHL1, STIP1, HSPH1,
ID1, EMP3, FLNA, NPIPA1, STX1A, CORO1C, SLC20A1, SLC27A2, PADI2, LRP12, IPO13, PILRB, SLC18A2, NPC2, NR2F1, NCK2, NFKBIB, NREP, OSBPL1A, PDIA3, IFI6, RNF167, ENPP1, SLCO3A1, PWP1,
DYNC1H1, STAT2, CES2, SFRP1, ALDH3A1, TGFBR2, NFASC, DCLK1, LGALS3BP, CLU, IFRD2, SYNC, EDIL3, ANKRD12, RRBP1, ABCC1, PIP4K2C, PYGB, MSMB, SLC47A1, PHTF1, SRSF1, MCOLN1, CD9, MAVS,
DCBLD2, ACLY, PCYOX1, GLG1, SNAP25, CXCL11, SLC2A10, DIO2, VCP, ANGPT1, PLD3, MTCL1, BSG, SPAST, KDELR1, ACOT7, DNAJA3, ABCC3, CUX2

Down-regulated or lower (244):
ABCE1, ACSL5, ADAMTS1, ADGRE5, ADGRF5, ADGRG6, ADGRL4, AHSP, AKAP12, ALAS2, ALDH1A2, ALOX5AP, ARHGAP29, ARHGDIB, ARMCX2, ARMCX3, ARMCX6, ARPP19, ASS1, ATF3, ATP11B, BCHE, BIRC5, BRD4, C3,
CA12, CCNE1, CD320, CD3D, CDC42, CDH5, CDK1, CEBPZ, CENPE, CENPU, CHAC1, CHN1, CHRDL1, CHST2, CLCA1, CLIC5, COG2, COL3A1, COL6A3, COPS4, CREM, CRK, CXCL1, CXCL12, CXCL8,
DCHS1, DEFA5, DEFA6, DLD, DLGAP5, DLK1, DPM3, DUSP2, EDNRB, EFHD2, EFNB3, EGR3, EIF2S2, EIF3M, ESR1, ETF1, ETFA, EZH2, F12, F2RL1, FABP4, FABP6, FAF1, FAM13A, FAM3C,
FCGBP, FLT1, FOLR1, FPGS, FSTL1, GAL, GALC, GBP1, GBP2, GEM, GMFG, GNG12, GNL2, HDAC1, HDDC2, HEBP1, HLA-B, HLA-DRB1, HLTF, HMBS, HMGB2, HOXC6, HSD17B8, HTR3A, IFITM2,
IFITM3, IMPDH2, JCHAIN, JUNB, KCNN2, KIF20A, KIF2C, KLHL2, KLK10, KLK11, KLK5, KLK6, KLK8, KRT10, LAMA4, LAMB1, LAT2, LMO2, LRRC8B, LSM8, LY6D, LY75, LYZ, MAGEA10, MAOA,
MAPKAPK2, MDK, MEOX2, MET, MFAP5, MFN1, MLF1, MME, MOAP1, MOCOS, MUC2, MX1, MXRA5, MYC, MYL12A, NAV3, NDUFS4, NECAP2, NEDD9, NELL2, NES, NMU, NOP16, NR3C2, NR4A2,
NUDT11, OLFML3, OSBPL8, OXTR, PALLD, PDE10A, PDGFRA, PDZD2, PDZK1IP1, PFKM, PHIP, PI3, PLAT, PLCB1, PLEK2, PLK2, PLS3, PLSCR4, PODXL, POLE2, POU2AF1, PRAME, PRELID3B, PRKCA, PTPRE,
RAB9A, RAI2, RBM3, RBPMS, REG1A, REG1B, REG3A, RFC2, RGCC, RGS5, RNF11, RPF1, RPL36, RPS17, RRP12, RSL1D1, S1PR1, SASH1, SELENBP1, SERBP1, SERP1, SERPINB3, SERPINB4, SERPINB9, SERPINF1,
SKP2, SLC25A4, SLC4A1, SNRPD1, SOSTDC1, SPINK4, SPON1, SPON2, SPRED2, SPRY1, SRGN, SSX1, ST6GALNAC5, STAT5A, STC2, STK17A, STK26, STON1, SUB1, SUV39H1, TARBP1, TFF1, TFPI2, TIMM9, TK1,
TMEM204, TMEM243, TMOD1, TMPRSS3, TNF, TPD52L1, TSC22D2, TSPAN12, TSPAN13, TWF1, UBE2C, UROD, USP13, USP3, UXT, WFDC2, YRDC, ZC3H12A, ZFP36L1

Set: Cardamonin
